Organism: Homo sapiens
Source: Enrichr library LINCS L1000 Chem Pert
Set type: genes differentially expressed after treatment with a drug or compound
Resource: https://clue.io/

Up-regulated or higher (118):
- AAGAB (alpha and gamma adaptin binding protein)
- ADAM28 (ADAM metallopeptidase domain 28)
- ADH5 (alcohol dehydrogenase 5 (class III), chi polypeptide)
- ADSL (adenylosuccinate lyase)
- AK2 (adenylate kinase 2)
- AKR1C1 (aldo-keto reductase family 1 member C1)
- AKR1C2 (aldo-keto reductase family 1 member C2)
- AKT3 (AKT serine/threonine kinase 3)
- ALDH6A1 (aldehyde dehydrogenase 6 family member A1)
- ANKRA2 (ankyrin repeat family A member 2)
- APOE (apolipoprotein E)
- ASCL1 (achaete-scute family bHLH transcription factor 1)
- ASMT (acetylserotonin O-methyltransferase)
- ATF1 (activating transcription factor 1)
- ATF4 (activating transcription factor 4)
- BAHCC1 (BAH domain and coiled-coil containing 1)
- BUB1 (BUB1 mitotic checkpoint serine/threonine kinase)
- C10orf95 (chromosome 10 open reading frame 95)
- C5 (complement C5)
- CA14 (carbonic anhydrase 14)
- CACNB2 (calcium voltage-gated channel auxiliary subunit beta 2)
- CALM1 (calmodulin 1)
- CAPN6 (calpain 6)
- CAPN9 (calpain 9)
- CASKIN2 (CASK interacting protein 2)
- CASP1 (caspase 1)
- CASP10 (caspase 10)
- CAV1 (caveolin 1)
- CCDC106 (coiled-coil domain containing 106)
- CCDC25 (coiled-coil domain containing 25)
- CCL19 (C-C motif chemokine ligand 19)
- CCL25 (C-C motif chemokine ligand 25)
- CCND1 (cyclin D1)
- CCR9 (C-C motif chemokine receptor 9)
- CDC42EP1 (CDC42 effector protein 1)
- CDH3 (cadherin 3)
- CDHR1 (cadherin related family member 1)
- CEBPD (CCAAT enhancer binding protein delta)
- CEP135 (centrosomal protein 135)
- CEP72 (centrosomal protein 72)
- CFI (complement factor I)
- CGA (glycoprotein hormones, alpha polypeptide)
- CHRNA9 (cholinergic receptor nicotinic alpha 9 subunit)
- CHRNG (cholinergic receptor nicotinic gamma subunit)
- CLEC4A (C-type lectin domain family 4 member A)
- CLN5 (CLN5 lysosomal BMP synthase)
- CNMD (chondromodulin)
- CNPY2 (canopy FGF signaling regulator 2)
- COCH (cochlin)
- COMMD4 (COMM domain containing 4)
- COPS7A (COP9 signalosome subunit 7A)
- COPZ2 (coat protein complex I subunit zeta 2)
- CREB1 (cAMP responsive element binding protein 1)
- CRIM1 (cysteine rich transmembrane BMP regulator 1)
- DCAF6 (DDB1 and CUL4 associated factor 6)
- DICER1 (dicer 1, ribonuclease III)
- DLEC1 (DLEC1 cilia and flagella associated protein)
- DLGAP4 (DLG associated protein 4)
- DNMT3L (DNA methyltransferase 3 like)
- DPT (dermatopontin)
- DRD1 (dopamine receptor D1)
- DUSP22 (dual specificity phosphatase 22)
- EFCAB11 (EF-hand calcium binding domain 11)
- EHD1 (EH domain containing 1)
- EIF1AX (eukaryotic translation initiation factor 1A X-linked)
- EPAS1 (endothelial PAS domain protein 1)
- EPOR (erythropoietin receptor)
- ERLIN1 (ER lipid raft associated 1)
- ERVMER34-1 (endogenous retrovirus group MER34 member 1, envelope)
- ETV2 (ETS variant transcription factor 2)
- EZH1 (enhancer of zeste 1 polycomb repressive complex 2 subunit)
- F11R (F11 receptor)
- FAIM (Fas apoptotic inhibitory molecule)
- FAM163A (family with sequence similarity 163 member A)
- FRMPD4 (FERM and PDZ domain containing 4)
- GAPDH (glyceraldehyde-3-phosphate dehydrogenase)
- GLP2R (glucagon like peptide 2 receptor)
- GLUL (glutamate-ammonia ligase)
- GNL3L (G protein nucleolar 3 like)
- GOLGB1 (golgin B1)
- GSTM1 (glutathione S-transferase mu 1)
- GYS1 (glycogen synthase 1)
- HBS1L (HBS1 like translational GTPase)
- HDAC6 (histone deacetylase 6)
- HDGFL3 (HDGF like 3)
- HFE (homeostatic iron regulator)
- HGD (homogentisate 1,2-dioxygenase)
- HLA-F-AS1 (HLA-F antisense RNA 1)
- HNRNPH3 (heterogeneous nuclear ribonucleoprotein H3)
- HOMER2 (homer scaffold protein 2)
- HSD17B11 (hydroxysteroid 17-beta dehydrogenase 11)
- INTS3 (integrator complex subunit 3)
- LAMB4 (laminin subunit beta 4)
- LAP3 (leucine aminopeptidase 3)
- MAP4K5 (mitogen-activated protein kinase kinase kinase kinase 5)
- MNAT1 (MNAT1 component of CDK activating kinase)
- MPIG6B (megakaryocyte and platelet inhibitory receptor G6b)
- NFATC3 (nuclear factor of activated T cells 3)
- NOSIP (nitric oxide synthase interacting protein)
- NUBP2 (NUBP iron-sulfur cluster assembly factor 2, cytosolic)
- NVL (nuclear VCP like)
- PAPOLB (poly(A) polymerase beta)
- PPARG (peroxisome proliferator activated receptor gamma)
- PRKAR1B (protein kinase cAMP-dependent type I regulatory subunit beta)
- PTK2B (protein tyrosine kinase 2 beta)
- PTPN12 (protein tyrosine phosphatase non-receptor type 12)
- REEP5 (receptor accessory protein 5)
- RETREG2 (reticulophagy regulator family member 2)
- REX1BD (required for excision 1-B domain containing)
- RSU1 (Ras suppressor protein 1)
- SHC1 (SHC adaptor protein 1)
- SPDEF (SAM pointed domain containing ETS transcription factor)
- TRAPPC3 (trafficking protein particle complex subunit 3)
- TRIM13 (tripartite motif containing 13)
- TSPAN3 (tetraspanin 3)
- VAV3 (vav guanine nucleotide exchange factor 3)
- VWA7 (von Willebrand factor A domain containing 7)
- ZNF451 (zinc finger protein 451)

Down-regulated or lower (74):
ACSL5 ADRB1 AGO2 ALOX12 ALOX12B AMD1 ANGPT2 ANKHD1 AP2B1 ARF1 ARL1 ATP2B2 ATP8B4 BZW1 C7 CABIN1 CDC16 CHD9 CHRNA4 CLIC3 CLK4 COX5B CRISP3 CRK CTTN
DDO DPP6 DPY19L2P2 DR1 EED ETF1 FAM120A FLNB FOLH1 FXYD5 FYN GABPB1 GABRE GABRR2 GNA11 GPX7 GRAMD4 GRIA3 GUCY1A2 H2AC4 H2AC6 HAUS5 HLA-DMA IFNGR1 IKBKE
ITCH ITGB2 KCND3 KNOP1 LDAH LHCGR LINC01565 LMX1B LPGAT1 MTERF3 MYO1F NPC1 NRAS PAICS PEX11A PFKL RMC1 RPL39L SMNDC1 TIMM9 TNIP1 TRAM2 TRIM2 ZNF10

Set: CPC005 PC3 24H-simvastatin-10.0
